CPC004 HCC515 6H-diltiazem hydrochloride-10.0
Homo sapiens, Enrichr library LINCS L1000 Chem Pert

Set type: genes differentially expressed after treatment with a drug or compound
Resource: https://clue.io/

Up-regulated or higher (64):
AAGAB, ABHD5, ACD, ADSL, AFF1, ANK2, APMAP, ARID3B, ARID4B, ARPP19, ASPN, ATP2C1, ATP6V0E1, CBLB, CD55, CDC14B, CHAC1, COX7A2, COX7B, CRB1, DICER1, ENPP1, ERG, EXT1, GJD2,
GOSR1, H2BC8, HBB, HDC, HLA-DRA, HUNK, IFT122, INTS9, KBTBD11, KCNA3, KCNJ12, KLHL9, MARS1, MELK, MLEC, MRPL24, MTA1, MYO1F, NCR1, NPAS1, NPEPL1, NRIP3, OGT, PGAM1, PITX3,
POLR2I, REEP4, RPS6KB1, SLC35A1, TAPBPL, TBC1D1, TCF7, TM2D3, TM4SF1, TRBV10-2, WASHC3, ZNF335, ZNF768, ZNF821

Down-regulated or lower (21):
HMGCS1, DBH, ESS2, FDFT1, EIF5B, ASPH, FAM149B1, CDC40, AVEN, GATD3, LOC644450, DYRK1B, AGRN, CFAP298, ATP2C1, BIRC3, NCK2, PRKACA, DOCK6, ADSS2, FEV
